Gene set: BRD-K73582217
Species: Homo sapiens
Database: Harmonizome dataset LINCS L1000 CMAP Chemical Perturbation Consensus Signatures
Set type: small molecule perturbation
Association: gene-small molecule associations by differential expression of gene following small molecule perturbation
Measurement: gene expression by L1000 assay

Increased expression (236):
HSP90B2P STK25 ITGB5 CBR1 STX1A DUSP11 CAMKV ETNPPL TMPRSS4 CDK2 MEX3D CRLF1 NRGN RNH1 CDC50A RAB2A SCP2 AGPS ITGB6 CTAGE9 DLGAP2 NDUFA10 ZXDB OLR1 SF3B4
EPHB6 TFAP2A NUDT3 METRN FMR1 ANP32E COPS5 MTDH TLK1 VAV2 MN1 RBM7 CHST1 MTERF4 CACNG3 ABT1 ACTN1 ZNF22 UBE2A MTX2 GRK2 NUP62 ENG CALCRL GABRA5
SEPTIN2 GJB3 PAPSS1 CEL RAP1A SCN3B RGCC RNF7 LY6H HSD17B2 RBM4B KLK10 MBD2 BGN RIMBP2 DSP INHBA ZNF395 AQP5 CAMK2A HSD17B1 GTF2H4 RYK CRIP2 LMO3
PPP1CA ZNF195 PDE2A FBXO38 PCSK2 COPS8 AKAP1 ADAM15 CDH13 GNAI3 MTSS1 ETFA COX7A1 IL4R B3GNT2 SIPA1L1 ESRRA SMR3A LDB2 MDFI ETS2 MAG FGFR2 TFF2 KCNN3
SEPTIN11 LMAN1 GJB5 IL12A CLEC2B DDN CD14 SAMD9 EHMT1 TELO2 PITX1 PER3 TACR3 AKR1C4 MAPK8 SOX4 COPB1 MFN1 TTN NTSR2 COL8A1 MED4 TMEM259 PCID2 ONECUT1
RHOD ANO1 MMP11 GOLGA5 ATP6V1H ZC3H13 PCSK6 PDYN CAPZA2 FASTKD2 PAQR4 AKR1C3 MAPKAP1 IVNS1ABP COL11A1 SDS KALRN IFNA4 RNF139 CYP2D7 POLR1F COMP SERPINA10 SYMPK SPATA6L
TOLLIP TM4SF5 SNED1 S100A14 SLC38A4 COL10A1 EYA2 GAS6 MTO1 TCAF1 ASF1A TOP6BL MAT1A MARCHF7 ILKAP LRRC31 ARPP21 TMED10 FCHSD2 C8A SULF1 URI1 NMD3 STK38L UBXN4
SMAD4 CCND1 EIF3E TMEM70 HNRNPA0 FANCE ATF6 INF2 DRC11 CEPT1 SENP6 ANKS1B RANBP9 SPP2 EMC2 DDX50 FKRP MYCNOS INSIG2 PJA1 F5 TRIP11 AHR SLC1A2 POLR1C
C8B SNX7 SPIN1 MAS1 GAD2 PFDN6 TBL1XR1 CYP2E1 EMP1 TJP2 PEX13 TAF9B BACE1 FANCL YTHDF3 THAP4 ABCB4 ACTL6B ZNF365 CCDC6 BET1L TMEM47 PDS5A FEV DBR1
EED GPR37 SLC10A1 ACTL6A USP1 CDC123 STUM PGGT1B RCOR1 NHERF2 CTSD

Decreased expression (182):
TTC19, CNOT2, PIK3CD, NDNF, CTSW, IL1B, CYFIP2, CCNJL, IFT27, NAA40, VAV1, STK39, ANK2, ACACA, MT1X, CIDEC, ACKR1, TRPM3, LRP8, ARMH3, ADAMTS9, ZC3H12A, SRGAP3, NOTCH2NLA, SLCO4C1,
ZZEF1, CXCR3, XYLT2, DEPDC5, HECTD4, PDSS2, OCEL1, EPHA7, NDRG3, SHOX2, PCDH9, ACTMAP, MTCL1, UBR4, NOS2, RHOF, ESR2, PITPNC1, FMO1, UQCR10, TBL1X, DVL2, PPM1H, SFXN1, TTC38,
RPL23AP32, SPATA6, KIF16B, DNAJC16, CHST11, TTLL5, PMP22, GTPBP1, TNMD, SLC24A1, KCNJ16, RAP1B, FADS1, DEFB4A, XPNPEP2, FBXW4P1, PSEN2, METTL2B, NDUFB2-AS1, CDH22, VPS11, RNF187, S100B, LUZP2, NOP14,
NACA4P, IL7R, PRKRIP1, FZD2, CILK1, GOLGA8A, EP300, CERK, LEP, POLR2A, NKIRAS2, GCAT, HARS1, ABHD14A, SELPLG, NUP107, PTH1R, STRADA, KIAA0319L, TMEM184B, KLF1, ZEB2, TSNAX, CEP112, EXOSC10,
RSPH14, CRTC3, PIK3IP1, SMURF2, NKG7, FOXO3, PIP4K2A, THOC5, FLT3, ATXN2, BLVRB, IL12RB2, LETM1, GPD1L, ZBTB16, CELF2, TBL2, CHRDL1, SPOCK2, SLC25A37, DIP2A, AOC3, ACHE, GNS, NPHS1,
TIMP4, CD96, TTBK2, EMC1, RHOQ, STXBP2, RAB21, CLCN4, ACTR8, CBFA2T3, RBM28, MMP2, SPOP, BCAS3, NHERF4, SORBS1, MARK1, MPHOSPH9, MAN2B2, MID1, PITPNA, URB1, EPS15L1, NXPE3, PKDREJ,
SEMA6A, RNFT2, NEFH, CLGN, RPH3AL, GALNS, MYT1, ARG2, BEX3, DCAF1, DROSHA, PRR5, GLA, TBC1D30, AKIRIN1, NLGN1, ENTPD4, PSME3, ZKSCAN5, WSCD1, SAMD4A, TRIM8, TOB2, NF2, SVEP1,
ZNF562, RAB36, COL4A4, CRISPLD2, ANKRD11, WBP2, CREB5
